# Balicatib

Organism: Homo sapiens
Source: Enrichr library Proteomics Drug Atlas 2023
Set type: proteins whose abundance changes after treatment with a compound
Resource: https://www.nature.com/articles/s41587-022-01539-0

Up-regulated or higher (148):
FOSL1, BACE2, VMP1, ABCC9, FAM110C, KDM8, ZNF711, NFKBIL1, PIP4P2, LAMA2, CLCN5, LRP10, TMEM39A, BDNF, CLIC6, ZNF691, MID1IP1, TENT5A, ADGRF1, PDGFRL, RAP1B, SLC12A5, APOB, TATDN2, FTL,
GINM1, TRANK1, RNF19A, GRTP1, VGF, CD151, MYL6, CTSB, MCRIP1, OBSL1, TTYH3, ZNF729, ADCK1, TTC39A, FKBP1A, HEXIM2, B3GNT3, MFGE8, SCLT1, LYSMD2, AKT1S1, CTSL, LGMN, NDUFAB1, ZFAND2A,
EPDR1, MALSU1, TMEM200A, LIPA, MARVELD3, TLL2, SERINC3, ZNF205, USP53, CTSA, PIGL, ANTXR1, AZGP1, SOX7, REEP1, NDFIP2, SUCLG2, BRD7, SEZ6L2, TSPAN3, PLD3, CTSV, TPM1, CTSZ, ST3GAL6,
AXIN1, LAPTM4A, PUM1, MPZL2, TTYH2, PLSCR1, MMP14, PDGFC, HFE, SELENOH, NPC2, ZNF496, NDFIP1, UQCR10, TRERF1, CCDC150, SERPINE2, PROSER3, RUNX3, UBE2G2, LRP5, CPN1, SLC25A39, FITM2, ZNF587B,
TET1, ASTE1, TNFRSF21, TCOF1, HAS3, GALNS, DNAAF2, ACVR1B, RBMS1, FGA, ITM2C, GLT8D2, RAB30, NEU1, CNTN1, COX10, LIPH, DMTN, TXNDC9, SPPL2B, CDC25A, RNF149, BMPR1A, FTH1, PAFAH1B2,
TM7SF3, STOM, ARSK, FAM171B, PLEKHH2, ZFYVE21, SUMO1, ZNF239, LAMP2, RAB33B, PRRG1, NBEAL1, MYBL2, SLC15A4, TMEM59, RABEP2, ENO1, VSIG10, FZD7, HPSE, MT1F, DNAL4, PCGF6

Down-regulated or lower (145):
- ABCA7 (ATP binding cassette subfamily A member 7)
- NOP16 (NOP16 nucleolar protein)
- RMND5A (required for meiotic nuclear division 5 homolog A)
- GLI2 (GLI family zinc finger 2)
- MTA1 (metastasis associated 1)
- TMEM62 (transmembrane protein 62)
- PVR (PVR cell adhesion molecule)
- HBA1 (hemoglobin subunit alpha 1)
- EWSR1 (EWS RNA binding protein 1)
- ZCCHC10 (zinc finger CCHC-type containing 10)
- H1-0 (H1.0 linker histone)
- GATA2 (GATA binding protein 2)
- CDKN1B (cyclin dependent kinase inhibitor 1B)
- SYDE1 (synapse defective Rho GTPase activating protein 1)
- MIDN (midnolin)
- ZER1 (zyg-11 related cell cycle regulator)
- STK36 (serine/threonine kinase 36)
- TIMM10 (translocase of inner mitochondrial membrane 10)
- SLC25A28 (solute carrier family 25 member 28)
- NR4A2 (nuclear receptor subfamily 4 group A member 2)
- ZNF646 (zinc finger protein 646)
- NLGN2 (neuroligin 2)
- ZFYVE28 (zinc finger FYVE-type containing 28)
- IGFBP5 (insulin like growth factor binding protein 5)
- CCDC158 (coiled-coil domain containing 158)
- FZD3 (frizzled class receptor 3)
- HMCN1 (hemicentin 1)
- ATP8B2 (ATPase phospholipid transporting 8B2)
- TMEM68 (transmembrane protein 68)
- KRT222 (keratin 222)
- DFFB (DNA fragmentation factor subunit beta)
- CPLANE1 (ciliogenesis and planar polarity effector complex subunit 1)
- PRAME (PRAME nuclear receptor transcriptional regulator)
- CBR3 (carbonyl reductase 3)
- RUNX2 (RUNX family transcription factor 2)
- ATP8B1 (ATPase phospholipid transporting 8B1)
- ZNF799 (zinc finger protein 799)
- SRPX (sushi repeat containing protein X-linked)
- PHF13 (PHD finger protein 13)
- GPATCH4 (G-patch domain containing 4 (gene/pseudogene))
- USP19 (ubiquitin specific peptidase 19)
- ABCD1 (ATP binding cassette subfamily D member 1)
- CCDC102A (coiled-coil domain containing 102A)
- KCTD20 (potassium channel tetramerization domain containing 20)
- DYM (dymeclin)
- RPS28 (ribosomal protein S28)
- FAM241B (family with sequence similarity 241 member B)
- SYNE1 (spectrin repeat containing nuclear envelope protein 1)
- FSD1L (fibronectin type III and SPRY domain containing 1 like)
- MID2 (midline 2)
- ISL2 (ISL LIM homeobox 2)
- TMEM263 (transmembrane protein 263)
- RAP1B (RAP1B, member of RAS oncogene family)
- ING2 (inhibitor of growth family member 2)
- KCTD18 (potassium channel tetramerization domain containing 18)
- ZBTB45 (zinc finger and BTB domain containing 45)
- RPL37 (ribosomal protein L37)
- UBXN2A (UBX domain protein 2A)
- TMEM94 (transmembrane protein 94)
- SLC2A3 (solute carrier family 2 member 3)
- DUSP14 (dual specificity phosphatase 14)
- SUPT3H (SPT3 homolog, SAGA and STAGA complex component)
- MICAL2 (microtubule associated monooxygenase, calponin and LIM domain containing 2)
- KLHL25 (kelch like family member 25)
- SLC25A38 (solute carrier family 25 member 38)
- NR1D2 (nuclear receptor subfamily 1 group D member 2)
- BDP1 (BDP1 general transcription factor IIIB subunit)
- ROBO3 (roundabout guidance receptor 3)
- TMEM64 (transmembrane protein 64)
- ZNF197 (zinc finger protein 197)
- DSTYK (dual serine/threonine and tyrosine protein kinase)
- ZC3H12C (zinc finger CCCH-type containing 12C)
- ADCY10 (adenylate cyclase 10)
- CCDC28A (coiled-coil domain containing 28A)
- TAF1D (TATA-box binding protein associated factor, RNA polymerase I subunit D)
- RASGRP2 (RAS guanyl releasing protein 2)
- SMIM26 (small integral membrane protein 26)
- UNKL (unk like zinc finger)
- FOXM1 (forkhead box M1)
- ZNF700 (zinc finger protein 700)
- TOPORS (TOP1 binding arginine/serine rich protein, E3 ubiquitin ligase)
- FBXL4 (F-box and leucine rich repeat protein 4)
- LEPROTL1 (leptin receptor overlapping transcript like 1)
- MYH7 (myosin heavy chain 7)
- UVRAG (UV radiation resistance associated)
- HBB (hemoglobin subunit beta)
- FEM1C (fem-1 homolog C)
- ALK (ALK receptor tyrosine kinase)
- USF1 (upstream transcription factor 1)
- SGCB (sarcoglycan beta)
- HELB (DNA helicase B)
- DNAJC14 (DnaJ heat shock protein family (Hsp40) member C14)
- AXIN2 (axin 2)
- TMEM67 (transmembrane protein 67)
- M1AP (meiosis 1 associated protein)
- ROGDI (rogdi atypical leucine zipper)
- TOB1 (transducer of ERBB2, 1)
- HMGN4 (high mobility group nucleosomal binding domain 4)
- SAXO6 (stabilizer of axonemal microtubules 6)
- SELENBP1 (selenium binding protein 1)
- MR1 (major histocompatibility complex, class I-related)
- LMO4 (LIM domain only 4)
- AMOT (angiomotin)
- KLC1 (kinesin light chain 1)
- RAD54L (RAD54 like)
- LZTS1 (leucine zipper tumor suppressor 1)
- PCDHGA10 (protocadherin gamma subfamily A, 10)
- PWWP3A (PWWP domain containing 3A, DNA repair factor)
- NME6 (NME/NM23 nucleoside diphosphate kinase 6)
- PITPNM1 (phosphatidylinositol transfer protein membrane associated 1)
- PPP2R5C (protein phosphatase 2 regulatory subunit B'gamma)
- ALPK3 (alpha kinase 3)
- ADAP2 (ArfGAP with dual PH domains 2)
- CNTNAP3 (contactin associated protein family member 3)
- KMT2B (lysine methyltransferase 2B)
- TRO (trophinin)
- EAF1 (ELL associated factor 1)
- PPM1L (protein phosphatase, Mg2+/Mn2+ dependent 1L)
- CCDC18 (coiled-coil domain containing 18)
- CUL9 (cullin 9)
- BOLA1 (bolA family member 1)
- TRAF3IP2 (TRAF3 interacting protein 2)
- KLF2 (KLF transcription factor 2)
- CIAO3 (cytosolic iron-sulfur assembly component 3)
- CELSR2 (cadherin EGF LAG seven-pass G-type receptor 2)
- MIB2 (MIB E3 ubiquitin protein ligase 2)
- VWDE (von Willebrand factor D and EGF domains)
- SLC35B3 (solute carrier family 35 member B3)
- SLC25A26 (solute carrier family 25 member 26)
- MAGEB1 (MAGE family member B1)
- GRAMD2B (GRAM domain containing 2B)
- F13A1 (coagulation factor XIII A chain)
- DNAJB9 (DnaJ heat shock protein family (Hsp40) member B9)
- CBLC (Cbl proto-oncogene C)
- ACVR2A (activin A receptor type 2A)
- FAM133A (family with sequence similarity 133 member A)
- DCHS2 (dachsous cadherin-related 2)
- MSX2 (msh homeobox 2)
- DMAC2L (distal membrane arm assembly component 2 like)
- ZFP64 (ZFP64 zinc finger protein)
- LCP1 (lymphocyte cytosolic protein 1)
- LPIN3 (lipin 3)
- TMEM38B (transmembrane protein 38B)
- PDE5A (phosphodiesterase 5A)
- SFR1 (SWI5 dependent homologous recombination repair protein 1)
